Organism: Homo sapiens
Source: Harmonizome dataset RummaGEO Drug Perturbation Signatures
Set type: drug perturbation
Association: gene-drug perturbation associations by differential expression of gene following drug perturbation
Measurement: gene expression by RNA-seq

Increased expression (1263):
COX7B, ZNF410, BLTP3B, SQSTM1, DGUOK, RBM33, SMAD5, HEPACAM, PRCP, SAMTOR, SPTLC1, SERINC1, MZT1, ATPAF1, PCNT, FBXO5, UBN2, ARHGAP5, RNF152, ALDOC, SUPT7L, NPTN, DHRS7B, CD63, NUF2,
HELZ, MCAM, BRD2, ASCC3, HACD2, TOGARAM1, SERINC3, CDKN1B, HLF, CEP43, ATP6V1G1, RPL41, AKAP8L, TMEM245, SACK1D, BTBD7, LAG3, UBE2T, AEN, RPRD1B, ADCY9, KIF20A, POLR1D, KLF13, NDFIP1,
ZNF420, EIF2AK2, ATP5F1E, RB1, MED13, CDK13, USPL1, CLSTN1, EIF4E, PPIL1, RNF103, TTK, DMTF1, RBBP6, RXRA, TMED10, ZNF44, KIAA2013, MSTN, ARCN1, NEK2, H3C7, SLC33A1, SERPINE3, SF3B3,
AP1G1, ATP6V1B2, STRN3, TAC3, BOD1L1, RBM26, SGPP1, CTRB1, RCOR3, YY1AP1, SELENOT, FLCN, RNF4, RNF185, C2orf66, C1S, PPP1R15B, PARPBP, TRIR, ISG20, TCP1, SLC24A5, MAP1LC3B, ZFAND2A, NDUFB6,
MOSPD2, HBS1L, KIDINS220, TFAP2C, NINJ1, CDCA2, UBR3, SPA17, TMEM248, CHORDC1, CHPT1, RHOA, FAF2, CALM1, SNX2, PCSK5, OLFM2, COPS9, MIB1, ZYX, USP34, LIN52, RACGAP1, SLC35G2, RBM4,
SBDS, DNAL1, CCT4, USP48, CDC20, TCEAL9, ZCCHC8, FOXO6, TAPT1, PDRG1, PPP1R2, CDK1, CCM2, ZNF644, PPP3CB, TOMM20, RASL12, CNNM2, USP32, SNRPG, PPP1CB, UBB, PBK, ATP6V0B, SUN2,
KLF9, TRIM28, NAA25, MAP3K12, SNRPB, REV3L, UBE2L3, DAZAP2, ATP6AP1, RICTOR, ATL2, RSF1, PPM1D, MINDY2, GRK2, ZNF121, LAMP2, BRPF3, RSL1D1, EMC1, POLE3, LGALS3, MYO9A, EMC7, CDKN2AIP,
TMEM165, ZCCHC3, GPR107, GTF2A2, IFNGR1, CENPL, ING5, NTPCR, FNBP4, CWC25, CCDC34, IER5, PDSS2, BBC3, UBL5, NDC80, TM9SF3, SIK3, CNBP, CUL3, LZTS3, NDUFB11, TLX3, MORF4L1, ARRDC4,
RNF10, F12, COX7A2, PPP2CB, HMGB2, NUS1, POGZ, CBX6, UBE2R2, PRKCA, SPIRE2, LTAP1, MAP1LC3A, MYCN, FNTA, ACAP2, SMG7, SUCLA2, TBC1D22B, USP15, ZFP36L2, PRKAB2, RBM15, ABCE1, RPS27L,
MNT, G2E3, TSC1, ADM5, NUSAP1, BAZ1B, ERH, SLC6A15, JAZF1, CTDSP2, SREK1, CSTB, SOCS4, BOD1, SLC35F5, SREK1IP1, PGAM4, MFSD8, CRACDL, IRF2BPL, ARL6IP5, ATP6V1C1, FBXO33, SCRT1, SLC7A14,
UQCR10, GSKIP, PEA15, NGRN, EXOC5, RPSA2, MYCBP2, KHDC4, PPIB, EIF2S1, LRRC43, PNISR, GTSE1, AURKA, TXNIP, MRPL42, DSTN, MSL1, SPTSSA, WEE1, TAOK1, SERF2, HSPA6, INA, CERT1,
DAD1, ZNF529, BUB1B, SP3, ATG2B, SLC25A4, PCF11, GOLPH3, CERS1, GPX1, PPP2CA, GSK3A, PHIP, DAND5, RSL24D1, ZMYM2, PTEN, PCM1, HSP90AA1, FTL, SPAG5, CLCA2, UBE3C, CRKL, DYRK1A,
HNRNPH1, ZNF776, MRNIP, AGFG1, UTP18, DNAJA1, NAALAD2, DTYMK, EIF5, MECP2, SNX6, POLG2, PER1, DTNA, AMMECR1L, ATE1, NUDT16L1, BCAP31, ZNF143, PEAK1, CCDC47, KIF14, ZNF431, DYNC1LI2, C10orf88,
PAIP2, BNIP2, KCNB1, HINT1, TRAM1, YARS1, RPS27A, TERF2IP, ITM2B, RPL9, TEF, ATG4D, MEMO1, RCAN2, SIRT1, HYCC2, TAB2, ZIM3, FKBP4, MATCAP2, ERP29, KDELR2, C5orf24, RHEB, UBE3A,
G3BP1, AGO2, C12orf57, FOXK2, RANBP2, AKIRIN2, AJM1, RPS10, SMCHD1, ZNF461, SURF4, AOC2, RPLP1, UBR2, LSM3, MRPL18, MXD1, MIA3, ADNP, TIAL1, CDK2AP2, EFCAB14, GABPB1, DIDO1, AFF4,
TXNL1, MAD2L1, LSM12, RAB10, GPR137C, ZNF134, CREBRF, SRFBP1, RPS7, BTBD1, NCOA1, H1-10, CBL, PPP1CC, CWC15, GATAD2B, BAZ2A, CANX, DEPDC1, NPIPB13, EPC2, CCT5, ASXL2, SCAMP4, AK6,
RBM18, SLC30A1, NUP98, RAB7A, UBR5, NDUFA5, CEP350, ALKBH3, RALB, ZNF280A, CDKN1C, CHKA, HIF1A, EMC9, TACC3, DNM2, ECT2, UVRAG, FAR1, TNNC2, LRIG2, TNRC6C, MEX3D, CCDC198, TMEM184B,
UBFD1, IARS1, HJURP, PPP3R1, RTN3, ZMAT3, SRSF10, GLS2, RAB5IF, SPMIP10, MOXD1, TIMM17A, SCAMP3, BNIP3L, ASH1L, CTDSPL2, ERVK3-1, PPP1R37, USP7, PCMT1, SPON2, HERPUD1, SNX3, YOD1, PNMA1,
DMPK, MBD4, RNF111, MYLK2, PLEKHF2, RPL38, IPMK, SSBP2, DDX17, SLC1A2, BCL11B, GNA11, ADGRB2, S100A9, ADGRL1, SAMD11, CDC37L1, CHMP5, MKNK1, SOD1, ZNF335, ZNF211, SEPTIN7, HSBP1, ENTHD1,
HOMER2, NDUFB5, TOB1, RBM25, CWC22, PRPF38B, TSPAN7, RPS16, PPTC7, ELL, TET3, TRMT112, PLK4, APIP, POFUT4, FTH1, EAF1, STK11, MAP3K2, SYNGR1, TAF4, BRAF, SYNGR2, POLR2A, SH3GLB1,
IWS1, ABCF3, BUD31, FOXD1, SRSF11, KLHL24, LARP1B, CKS1B, KPNA2, CSNK1D, IP6K1, CDC25A, DGCR2, SNAP91, STIP1, VEZF1, TMEM126A, COPRS, TSC22D3, TOMM70, GNAQ, ARL2BP, GOLT1A, ZFX, MED13L,
TBCA, COPZ1, RBM39, TAGLN2, RAD23B, SLC25A42, NCOR2, SNTB2, SF3B6, RPS19, TAF5, WDR19, HRK, COXFA4, PHLDA3, SLC71A1, NEUROD2, REEP3, HSPA1A, CALM3, TXNDC16, YBX1, BCL2L14, TRAPPC10, SPTY2D1,
UBQLN1, SRRT, NMT1, SNX15, RAPGEF1, DYRK4, SMAD4, SHOC2, ITM2C, AKIRIN1, PAFAH1B1, SKI, LSM7, POLR2C, XPO4, ATP13A3, RNF19A, MAP2K1, MKNK2, DNAH2, CKS2, COMMD3-BMI1, MAP3K3, RC3H2, PYURF,
RPS6KA3, PBX4, MYL6, RMND5A, COX4I1, TSC22D1, KRABD5, ATP5MK, LIFR, RPP14, CALR, KIF18B, SOX30, RALA, HNRNPH3, BRWD1, PSMD5, LMO4, CLTA, PTPN1, WDR62, DDX39A, PPP2R5E, FAM209B, FNIP1,
SMG8, CEP20, PAPOLA, MAPRE2, DSCAM, UBL3, OSBP, KCMF1, KDSR, RUNDC3B, RAB5A, VPS11, MTSS2, RFX1, CNOT1, TTBK2, IKZF5, CBX4, MASTL, DRP2, DCAF12, CAB39, FGF23, TTC17, BSG,
NUDCD2, KLHL11, TOLLIP, RPS6KA5, QSOX2, POMP, GNS, FAM8A1, ZFR, INSR, SKA2, NEMP1, GGNBP2, RPS9, PTCD3, KIF1C, DCP1A, RB1CC1, KLF6, PICALM, PTP4A1, FEM1C, MTX3, ZBTB2, ALG2,
ZNF547, RDH11, VBP1, CDC50A, TAF3, ACER3, GJD3, APPBP2, GPM6A, SH3D19, CLK4, NUP58, STT3B, FLRT1, RPL35, NIPBL, C22orf31, ARFGEF2, MYSM1, SCAMP1, ELOB, ZCCHC14, DR1, FERMT2, SYMPK,
RFX3, RAB14, EIF1B, PAPOLG, USP8, JUN, GABBR2, PSMB3, TMEM87A, MTO1, MED27, POLR2L, MCFD2, TMEM38B, SLC38A2, COX6A1, FAM168B, NID1, YRDC, NF1, GDI1, ASPM, CHD1, UAP1L1, RPS13,
NAA16, MDM4, JMY, TLE5, PPP1R12A, PPP3CA, NME2, DEK, RRAGD, STXBP5, SMARCA5, HACD3, CDV3, AZIN1, PDE12, UBE2D3, PHF8, RPS12, RBM42, TMA7, CCNI, ZBTB21, TOMM6, RPS29, EIF2B5,
TNRC6A, CPSF2, KMT2B, PER2, PIGY, SLC6A6, PMAIP1, GPR75-ASB3, TMEM167B, CLU, ZFY, STOX2, KIF20B, FGF17, DTWD1, CKAP2, COPS2, HDAC5, DEDD2, CLIC4, SNRPD2, BMAL1, PUM2, CPEB4, AUP1,
SKIL, TXNDC5, CD79A, KMT5A, SGO2, NXF1, INTU, PAN3, DPP8, RASL10B, LMAN1, MN1, ARIH1, NUP160, CSP2, NCALD, GET3, COX16, RNF145, FBXL3, KDM6A, TPX2, CNOT7, ZNF770, SFPQ,
LMBRD2, MORC3, HMMR, DCTN3, WIPF2, LARS2, HSPA5, SEC24A, NEURL1B, GABARAPL2, QKI, SRP14, LASP1, PPP4R3B, ATP2A2, EPHA2, DNAJC8, TNFRSF10B, CDPF1, VAPA, EIF5AL1, PLK1, GGCX, ZNF664, BRD1,
PDIK1L, BPTF, GPN2, CYLD, CCNT2, CFAP20, KIF18A, DDX5, RPN1, GNB2, CMC2, MXRA7, CRK, PRDX4, CLOCK, MOB1A, WNK2, ARHGAP23, TTC7B, CEBPG, BPNT2, HSPH1, CCNA2, TCERG1, PPM1K,
PUM1, BIRC5, TMEM183A, NR1D2, WDR82, ARL6IP1, UBAP1, CAPZA2, SIK2, EOGT, PHF10, GPR25, ZNF569, UBE2B, MARK2, SACK1C, TRMU, CCNL1, SAC3D1, SERTAD1, CTRB2, DPF3, TAF7, CGGBP1, RAB6B,
MIER3, ARF4, PRKAB1, SEC62, GSPT1, MAPK9, SLC36A4, RUNDC1, NFAT5, ATP6V0C, POLR1F, KCTD2, CEP44, UBE2W, ZNF654, HAUS3, PRKAR2A, RO60, CYCS, BTN3A3, UBR1, DRAM2, SELENOF, YWHAZ, BHLHE41,
FOXK1, VHLL, RAB21, MDM2, JOSD1, PDE2A, MYT1, CDC27, ZFP91, HSPB1, HSPE1, TMEM131, AFTPH, OGA, TAF9, SF3A1, XPO1, FBXO11, GAPVD1, BCL2L10, MTDH, RAB6A, PLPBP, GSG1L, MEX3C,
STK40, H2AZ1, ECHS1, SPPL3, WDR20, SMU1, SYP, SET, ATG16L1, IST1, PCNP, MRPL51, WAC, TLK2, DNAJB4, BCL9L, DYNLRB1, PDHX, UBE2S, MEGF10, FOXD4, MRFAP1, DCAF10, TNRC6B, TMBIM6,
NSD1, FGF13, TFRC, CEP135, HMGN2, NSD3, HCFC2, SESN2, PPP2R5C, UBE2D2, EAPP, RNF11, ZCCHC10, TPT1, KLHL28, SARAF, ATP1B3, PSMD3, DNAJB1, CENPE, WDFY3, GDNF, MSL2, LSM14A, TMEM59,
KLHL15, RBM22, POFUT2, TARDBP, ZC3H12C, KIF26A, MAZ, OSTM1, MEF2D, ATXN10, SCAF4, ELP4, ITCH, CD59, AFG2B, NPR2, SCML2, ROCK2, PEG3, ZBTB44, RAP1B, ZDHHC20, SBNO1, ICMT, NPC1L1,
DYRK2, H2BC4, CREBBP, ZNF101, PHLPP1, LAPTM4A, SCN8A, KLF10, SH2D3C, ATP5IF1, PHPT1, DICER1, RPSA, FBXL20, PM20D2, EGFL7, B3GLCT, GLO1, YWHAE, TGFBR3, FOXJ3, PPM1A, SETD2, USP25, YTHDC1,
SMG1, JAG2, CLPTM1, IGFBP4, CPSF7, SEM1, AHCTF1, MTPN, GKAP1, IRF2BP2, RANGAP1, RBX1, BDP1, ANAPC1, LRP11, PREPL, ADAM15, TP53INP1, USP24, BLOC1S6, DLGAP5, KDM3A, LRP3, COA6, XYLT1,
GPD1L, UCN2, FBXO42, HSPA1B, HNRNPC, GET4, EXT2, UBR4, EIF4H, ARL8B, RCHY1, PMEPA1, XRN1, OSBPL6, BCOR, DNAJB6, DHX9, DBF4, APLP2, TMED2, MAFG, B2M, HSPA4, TRIP11, PKN2,
YWHAB, ATRX, CCNK, RAB3GAP1, HSPD1, GZMM, BAK1, UBE2C, YAF2, NR4A1, RASSF1, VDAC2, AHSA1, ATP5F1B, C5orf15, UBE2A, BCL2L12, SFTPA2, MRPS6, DYNLL1, PURB, CHD9, RRAGC, ERCC4, ATP1A4,
KCND1, YIPF4, APP, TLR10, TASL, KLC1, NKX6-2, KHSRP, CHTOP, SOS1, SAP18, KRT10, TRAPPC8, ANLN, B4GAT1, UBXN6, ADI1, CD81, ZNF24, CPLX3, RABGEF1, SLC6A4, MRPL44, SMC4, INO80D,
RSBN1L, STK17B, FAU, HSPA4L, SHCBP1, KPNA4, OGT, REEP5, RBMX, MRPS5, LAPTM4B, PTTG1, HSPA13, OLFM1, HEXB, SLC3A2, CDKN2D, OCIAD1, NIPA1, ODF2, ATP5MJ, UBE2V2, PSPC1, YTHDF3, TMSB4X,
KIF23, DUSP3, AMFR, ZFTRAF1, NR1D1, HBP1, RPS5, TFB2M, ADGRV1, PRKD2, KIF5B, PPP4R3A, IKBIP, JAM3, ZNF592, CERS6, UHMK1, KLHL30, CNIH1, EP300, ISCU, MEF2A, CACYBP, AKT1S1, ARF1,
CREB5, CSMD2, EIF1, GLRX5, BTG1, ENTPD2, ITPRID2, YY1, CDCA8, RNASE1, SREBF2, TMEM170A, ATAD5, CSRNP1, SF1, RPS6KB1, PSMD11, KLHL21, GAS2L3, ZBTB7A, DCAF4L1, ARK2N, QRICH1, PRC1, CTNNB1,
NUMB, MAPK1, CYTH3, ONECUT2, LBR, RUMY4, TOR1AIP1, KDM5C, TNKS2, KMT2C, JUND, TRIAP1, CD164, LCORL, NUFIP2, DUSP8, VGF, COLEC11, POLH, ZNF451, MRPL48, SUMO2, PHC3, KIF2C, ZNF614,
TUT4, ATP11B, TOP1, HECTD4, KBTBD2, KMT2D, PPA2, DDX6, RPL27, PAK4, SZRD1, NUP50, PLA2G4C, YPEL5, KAT6A, RAB1B, SBF2, PIK3C2A, PSMC6, HSP90B1, PNPLA8, ADRA2B, NPIPB11, KNL1, ZBTB11,
RNF13, GARIN1A, SESN1, SON, FAM13B, KMT2A, GAB3, SP140, ZNF714, VMP1, ZNF507, C11orf58, TNPO1, MORF4L2, RPLP2, UBALD2, PPP2R2A, THAP2, MLEC, RIOK3, DUSP16, ATG12, RNF114, RNF149, TPST2,
PHF1, PTGER3, ZNF721, PAXBP1, JMJD6, KDM2A, PTBP1, PCNX1, RPL35A, CCNB1, TIMM44, YTHDF1, FEM1B

Decreased expression (1372):
ADSL, ATP11C, ANKRD13B, TLN2, SHKBP1, PRDM8, MCM7, MRPL17, HIRIP3, DBN1, MFNG, HNRNPM, PCBP4, CCDC88C, WDR27, NDC1, MLST8, COX15, BZW2, RTL6, GANC, ARHGEF19, ADAT1, PSMC5, CCDC50,
SHD, KATNB1, ARL10, PKDCC, ST8SIA2, PCED1A, UNC119, CYREN, TP53BP2, MACROH2A2, CACNA1H, NRIP1, TMOD2, MAGI1, SEMA7A, SLC29A4, RSAD1, GINS2, RACK1, PRDM12, PRTFDC1, MBNL2, AKR7A2, SLC35F6, TAF15,
BRCC3, PTPN21, TMX4, SRSF7, HTATSF1, AK8, BASP1, CORO2B, SAYSD1, JRKL, TSPAN15, NEK9, MAPK7, PSIP1, MPRIP, TBC1D14, CALD1, ZNF710, TMEM63B, NCAPD3, KDM1A, ARL15, GAA, MTR, G6PC3,
PTPRS, ZNF627, POMK, WDTC1, NUDT15, GPC2, NHLH1, EFTUD2, PTPRA, MIMS2, CILK1, PDAP1, PPIL2, OLA1, HLCS, PDCD11, SMOC1, SFI1, RPL15, PRIM1, ANTXR2, EFR3B, HSF4, LRRC3, KHDRBS2,
CDKN2C, ATP5PD, SORBS2, RNF122, CLNS1A, RRM2, NOP53, MYH10, SHMT1, CIB2, TMEM98, CLIP1, SMARCC2, UQCRC1, CFAP97, SIPA1L1, PEG10, TBCD, RBM14-RBM4, PLEKHJ1, CTPS1, MYADML2, PELI1, ARHGDIA, CDH22,
NIPSNAP1, FASN, FLNC, SINHCAF, MACF1, PLEKHH1, SHMT2, TBR1, MPP3, ADCY1, PACRGL, AGK, NRSN2, SPPL2B, FLOT1, TOP2B, NLGN4X, LYRM9, BCR, WBP1, APEH, ENO2, EPHA8, CAPN1, DDR1,
EIF3C, AKT2, CDK5R1, PNPLA3, KDM2B, CETN3, CASTOR2, APH1A, NSD2, ADAMTS7, RBCK1, CUL9, MAT2A, ZNF74, NTHL1, RALY, CRACD, ZNF219, CHTF18, HP1BP3, THOC5, GATD3, CHFR, TTYH2, NASP,
ANKZF1, PEX6, LDOC1, ARHGAP33, RAI14, LARS1, CHD7, SUMF2, GPRIN1, STK17A, PIGQ, NSUN4, EGFLAM, COPG2, HNRNPU, JRK, PTK7, MPPED2, DYNC2I2, PLSCR3, RPS6KL1, HGSNAT, TELO2, LHX1, POLD1,
RREB1, FOXN3, PSME3IP1, FOCAD, TBX1, RAI1, TYK2, CELF3, B4GALNT1, CUX2, CPXM1, PKN3, SPATA31H1, GRIK1, SCG2, DAPK1, ST6GAL1, TAS2R31, CADM4, ZNF737, PLXNA1, URM1, FYN, MTHFD1, PRAME,
EIF2S3, MSI1, DTX1, FAM107B, MYO1B, AP5Z1, ELAVL4, IDH2, SP5, CHAF1B, SYNE2, GRAMD1A, ADGRG1, CSNK2B, MSTO1, NDUFS2, SLCO2A1, GDI2, CLPTM1L, VDAC3, SLC25A29, NOL6, POTEF, CIP2A, REC8,
MDC1, CSK, SHF, PABPC1, ZNF32, MCC, GTF3C2, TNIK, GOLGA8B, CEACAM21, NELFE, NOC4L, FANCG, HEATR6, RUVBL2, ZFP69B, ULK3, TGIF2, UROS, EFEMP2, ORAI2, ERLN, CDC37, SLC1A5, RPL10A,
MARCHF1, DNAJB5, GFPT2, THNSL2, PGAP4, GABRG2, LANCL1, FBXL19, CANT1, MED24, DDX54, FBL, SCRT2, KCTD15, TAF1C, EPB41, FASTK, FUT9, HEMK1, METAP2, EP400, WDR76, TTC31, RAB3D, PYGB,
UBL7, EZR, MUSK, EIF3L, NSG1, EPHA4, VEZT, PRKD3, ASS1, MMS19, ROBO1, MAB21L1, MEIS3, INTS1, SYN2, SMAD9, LRRC14, RADIL, SPAG9, ZNF300, YPEL1, SLC1A7, SMARCE1, PHC2, SS18L1,
DAG1, KCNQ5, CDK5RAP3, VMA22, INF2, ROBO3, PTPRU, PTP4A3, CAMKV, VPS72, CDHR1, MYO10, CSNK1E, MAMDC4, NUMA1, TBC1D1, RIC8A, LRBA, HHAT, KCNJ5, SCD, FANCD2, MPG, MAGED2, SF3B2,
GLIPR2, MICALL2, ANKRD13A, HDAC6, IPO5, TSPOAP1, TK1, ARAP1, AP3B2, SPTLC2, SOX11, PHACTR2, RTN4, AREL1, FSTL4, NNT, ATG4B, HDAC9, TMTC4, WDR6, RRM1, AKR1A1, ST18, ASXL3, SNCAIP,
TSPYL5, DOK6, TBC1D5, UHRF1, REXO5, RPS4X, SEZ6, NAB1, MFAP4, EFNB1, ANXA6, AFF1, PHLDA1, SPTBN2, BAHCC1, SLC17A6, CENPT, PWP1, ADGRB3, TMEM164, GUCY1B1, FDPS, POLR1E, FNBP1L, SLC25A6,
ANP32E, STMN2, COCH, ST3GAL1, RESF1, NES, TUB, TMSB10, PODN, KAT14, SCAP, LAP3, RSPO3, DIPK1B, ARF3, ACLY, LRRC45, SCRN2, SART1, CADM3, TRAPPC9, TMEM233, FIGNL1, CKAP4, ZNF775,
LHX4, STARD3NL, ZNF25, SH3BGRL, FZD1, ARL4D, LMNB1, EML5, LAS1L, ZBED4, ENGASE, DYNC1I2, MRAS, SALL2, GPR173, APPL2, TSR3, PPDPF, MAML3, ASIC1, PRKAG2, NSG2, CAMKK2, DDX25, DMAC1,
MAP2K6, NEUROG1, REPS1, GOLIM4, MLLT6, INSM2, TNFRSF14, LANCL2, PRSS12, KHDRBS1, CR2, DGKB, TKT, LDHB, RAB43, PTGES2, SPATA20, HEXD, ERBB2, NDRG4, ZDHHC22, TSPAN14, ZBTB18, VPS16, TRPM3,
CLN6, KCNC2, UGT3A2, NUP155, MYO19, PSME3, FIBP, CNDP2, MGAT5B, SLC37A4, SERBP1, PBLD, HNRNPR, CHMP6, HNRNPUL1, TNFAIP1, RTEL1, ZNF3, MCRS1, PLCG1, SELENON, PHRF1, BRD3, TMSB4Y, VPS52,
SLC35E2B, FBLN1, SNUPN, NCKAP5L, CDC42EP1, BOP1, HSD11B2, ASTN2, UCP2, TCF25, LRRC20, MLLT11, APBB3, NEMP2, C2orf68, PANX1, KDM4B, DCAF16, HYAL2, PKM, QTMAN, RND3, NDUFAF3, CD99L2, CSDE1,
SV2B, SLC75A1, AMOTL2, RPS24, RTN1, NOP9, ERCC2, SLC38A1, PKMYT1, VIM, CBX1, TANC2, SAMD14, LRRC55, ZNF358, RGPD1, CMPK1, RBM3, IGDCC4, PAPSS1, FMNL3, CYFIP1, PODXL2, PCDHGB7, NINL,
TXNRD1, LRRN3, UGGT1, SEMA4G, ZNF784, ZNF480, FAM3A, UBE2L6, ARRDC3, SKIC8, LETMD1, STRADB, CDCA7, SERPING1, CHGB, ADCYAP1R1, ARRB1, ZEB2, MSH2, TRMT2A, VPS25, CDC45, MDGA1, DHRS7, NDUFV1,
PRAG1, SEPTIN6, MYO18A, IMPG2, RECQL5, POLE, ARL6IP4, CNTNAP5, CLSPN, ZNF84, LRRC41, ENC1, WDR1, CHGA, CIZ1, CEP250, ANK2, TMEM208, LMBR1, SP8, FRMPD2, PHLDB1, NAA40, ZNF346, NCR3LG1,
POLDIP2, SPON1, KIAA1549L, MTCL2, ARPIN-AP3S2, CEP128, SETD5, TTF1, PTOV1, PTGFRN, CARHSP1, PARP1, CRTAC1, SLC4A2, NAT9, DSG2, NCBP1, ZNF519, ESYT1, ZBTB47, GPRASP2, HTR1A, MED16, PLPPR3, IGSF9B,
CLPP, DHPS, ATF6B, PRMT2, CHML, DHFR, XRCC5, SUPT16H, DBNL, ATN1, PLXNB1, PSD3, UNC45A, PABPC4, EBF3, FZD9, TIMELESS, PRPF6, DCC, MAPK8, LHX9, HEMK2, RUNX1T1, ARK2C, EEF2K,
BRCA1, COQ4, PPOX, L1CAM, AFG3L2, EEF2, DDB1, PRDX2, RPL7A, SYNE1, ENOX2, HIP1R, ELAVL3, MAPT, UBC, ZIC4, IRF2BP1, STUB1, DYNC1H1, GRIPAP1, CD9, TRIM9, B3GALT6, ST6GALNAC5, BMERB1,
TRIM2, FSCN1, COPG1, GNB3, VASH2, CLVS2, SLC5A3, RNF220, CDH2, GTF2F1, RPL11, SMARCA4, KIF3C, FKBP1A, UROD, TUG1, AAAS, CHAF1A, MBTPS1, DPYSL5, ANO2, PGAP1, ADAM22, DST, RRP7A,
TERF1, SLC25A13, CBR4, DENND11, EBF1, FADS2, MTG1, CBX2, FBN3, CGREF1, DNAAF3, CAPRIN1, BCAT1, ZNF76, SLC5A6, PRPF31, TARBP1, AVPR2, MARCKS, DPY19L1, TRO, HNRNPAB, CELSR3, TEX261, SH2B1,
SGSM3, ACVR2B, RBBP7, MICAL1, FAM234A, TLL1, ARMC6, CCDC136, TMEM94, FBF1, PAG1, RBM12, PRL, TTF2, ADAMTS10, EOMES, OSBPL1A, BEX3, PCGF3, MRGPRF, ACTR1B, MTA1, AMER2, GRIA2, KCNA5,
COPS6, ACTG1, ZFPM2, NUP93, ACVR1B, DISP3, NFIX, RTL8C, RPL3, VPS29, PI4KA, ZNF608, CIRBP, EPM2AIP1, LIMCH1, CCDC33, HEATR1, LMBR1L, NHLH2, RPS6, TTLL12, SEPTIN3, KLHDC8A, MTMR4, CNPY3,
P3H3, IFI44, STK25, GOSR2, DHX40, NAE1, BLACAT1, CNKSR3, LDLR, DCHS1, CEP131, TMEM114, ASNS, ARNT2, STK39, PNPLA6, FGD4, CREB3L4, RTL10, AKAP6, SCNN1B, KANK2, STK4, XPO5, BCL11A,
FANCA, CUEDC2, MRPL30, SND1, ANO8, POLR1A, SH3GLB2, SRRM4, AGBL5, SCG3, IVNS1ABP, PLBD2, NME4, VARS1, KCNA6, TMCC3, DNM1, USP35, ZNF646, ESRRG, ACTR1A, DNAJC5, BLM, TMEM8B, SKIC2,
SLC8A1, PFKM, NONO, BAG6, HINT2, ACTN2, GNG2, CPSF4, CYB5R3, PRR12, SVEP1, NDRG2, FANCF, TUBGCP6, BRAT1, ZNF660, CFAP410, AGO1, HAUS5, NDRG3, HNRNPA0, CES2, ANAPC5, ZFP62, PCDH17,
CIAO3, BRD9, TAB1, PLCH2, RPL4, SARM1, SPTAN1, FZD7, MAB21L2, HUNK, RPL23, CEP78, PDZD4, ZNF311, MTHFD2, DNMT1, NT5DC2, VAT1L, AKR1B1, LRIG3, HSD17B4, GABRA5, FXYD6-FXYD2, ABCA3, FTO,
PRR36, NLRP4, MTUS1, GJD2, MARCHF6, UBE4B, EIF3K, TSHR, SLC25A23, CAMSAP1, SNX17, LZTS1, SEZ6L, ZNF687, DCLK2, PFKFB3, HNRNPA3, NRXN1, CADPS, SFT2D2, MBTD1, MCM5, KCTD20, PAQR3, PRKDC,
ZC3H4, PAICS, CCND2, KCNA1, ARFGAP2, RALGAPA2, MEGF8, TMTC2, ELAVL2, TP53I11, SLC4A3, ACOD1, AGPAT1, NCAN, TPR, CACNA2D1, TKFC, HLTF, PXDN, GOLGA8A, AKAP1, QARS1, VGLL4, GCN1, BHLHE22,
CDT1, INHBB, NME3, ATCAY, HPS4, PRR3, ARHGEF12, GPR12, RBM15B, NUDT4, NYAP2, SEMA3B, RELN, NACAD, NKAIN3, PALM2AKAP2, WDHD1, DSCAML1, HSPA12A, INTS11, MARCKSL1, ZFP90, TSPAN9, CENPH, CELF2,
MED12, ALDH7A1, ISLR2, PHKA2, LPCAT4, MICAL3, INSM1, RHBDL3, GXYLT2, STMN1, WDR18, AFAP1, ANP32A, NXN, HNRNPD, SACS, AFDN, ORMDL3, ARHGEF2, EPRS1, CST3, R3HDM2, TUBB2B, CHID1, DIRAS1,
KHNYN, NOC2L, ZMYND8, PMPCB, NRCAM, SMARCC1, TRIM24, LONP1, LHX8, CDH18, CDH24, CBLN2, TMED4, CA4, GATAD2A, NDUFAF6, GAB2, NFIB, MTAP, DDAH2, CEP63, CAMK4, SLC9B2, SZT2, ARSD,
RPL7, TPM4, DECR1, B3GALT1, ZNF629, TGFBI, LPAR2, TENM4, PARP6, JPT2, CD24, ZNF496, ARHGEF9, PROM1, COPA, NEK1, ZNF48, SCARB2, PGM2, DFFA, HSF2BP, CHD6, DDX11, GNG4, TECPR1,
HMGCS1, DDX49, HGS, ATP6V0E2, PCLAF, ACD, TADA3, OBSL1, BCL2L1, CEP170, MCM4, RPUSD1, SLC19A1, ABCC8, MBD6, GALNT14, RUSF1, CSRP2, NECTIN1, DTL, DDRGK1, ARFRP1, PPP2R3B, CSGALNACT1, ACAP3,
PAFAH1B3, KLHDC3, TMCC1, HOOK2, LPCAT1, TMEM132B, FREM2, PFAS, LZTR1, ERBB4, NFIA, AGPS, RBM34, TRAK2, ZYG11B, PSKH1, TCF7L2, MCM3, PIGO, SNRPA, LCMT2, ZDHHC4, ZFHX4, DPYSL3, PWWP3A,
TRAP1, CDC42EP3, MEST, HPCAL1, NTRK3, GINS3, SPEG, MAVS, FKBP5, THSD7A, TLCD3B, DUT, XKR7, LIMD2, DBNDD1, SLC25A48, RPL6, POLA2, NPDC1, SBK1, RTF1, GPSM1, TTPAL, EEF1A1, FECH,
GAP43, LRRN1, GRAMD4, PHB2, PHF19, AMER3, TBC1D16, THAP7, CTBP1, SLC30A3, TLCD5, MYT1L, LGALS8, GRHPR, GPR137B, LRIG1, ADAMTS18, ENAH, HDAC7, BRF1, SV2C, CYBC1, CACNA1G, BABAM2, SMYD3,
PTPRN2, SPOCK1, USP5, TMEM106C, NREP, TXN2, PHF6, CLASP1, ZNF33A, E2F1, EDF1, FREM1, SF3A3, RYR2, HERC2, RNF144A, CALCOCO1, EIF2AK1, FOXE3, SLITRK1, IGFBPL1, SYT6, CRTAP, CNN3, PLCL2,
MAML2, STARD9, HDDC2, ARB2A, ADAMTS4, TUBGCP2, MTCH2, HDGFL3, LPIN2, AP1G2, C21orf58, RASGEF1B, PCIF1, TUBB3, MRPL13, ZNF883, ARVCF, TMEM132A, ZMIZ2, CTNNA1, IFIT5, ZFP1, MATCAP1, RFX5, FMNL2,
EFS, SLC35H1, METAP1, BEX2, LAMB1, GPRASP1, ATP13A2, LGALS3BP, RFC3, PGK1, HMGB3, TTYH3, PLPPR4, TCEAL8, FLNA, RNF130, CKB, NKAIN1, SPTBN1, NETO2, NRM, DHRS11, GATD1, PAQR4, RIOX2,
DPP6, ELP6, ADD2, B4GALNT4, SEPTIN9, GPS1, VASH1, DYNLL2, DPYSL2, VSTM2A, MGAT5, ARHGEF40, ANO6, ZC4H2, OTX2, DCTN1, NR1H2, FUS, SUGP2, EIF2B3, OSGEP, MYBBP1A, CBLN1, AIF1L, EGR1,
ADISSP, ST8SIA3, LTA4H, TBC1D30, DCLK1, ZNF462, CERK, AKAP13, RPS8, TSC2, TBC1D22A, AP2A1, TPGS2, CHD4, ZIC1, SIX6, CNTNAP2, MEX3A, PHGDH, MNS1, BARHL1, BPHL, ROGDI, CC2D1A, CROCC,
XRCC1, SCFD2, ATP9A, ZMYND19, PRKX, DDTL, CSRNP3, RHOBTB3, GORASP2, EVL, MAN2C1, FAM149A, DGLUCY, DIS3L2, FAM174B, MDK, MKS1, FOXRED2, ADARB2, PFKL, WASF3, ZKSCAN1, MYO9B, MAPK11, TMEM175,
NEUROD4, JUP, TCF7L1, SPC24, MCM6, RAB5B, CALB2, FAAP100, TRAF4, LOC102724560, CDK2, TBCE, AARS1, ZNF512, CACNB3, PHF14, TTC3, RPGRIP1, NEIL2, CACNA1F, GOLM1, DESI2, NT5DC3, CTPS2, AMPH,
GVQW3, SKIC3, EEF1B2, UCHL1, VWF, EIF4EBP1, C14orf132, TUBA1A, NNAT, KDM1B, FNDC10, TUBG1, CDK4, ATP2B1, SETBP1, VPS51, GTF2A1, ARFGAP1, ZNF333, ZNF740, CRMP1, DUS1L, POMGNT1, DPYSL4, CDK6,
STRADA, RPL31, MAPK6, ACTC1, ACVR1, DDIT4, MAP4K4, NEFM, APBA2, TUBA1C, ZMIZ1, NTF3, NEUROD1, PRRC2B, AHCYL1, PNPO, SMAD1, KIF21B, ZNF517, ACAA2, GLUL, UBXN10, TAGLN3, TMEM179, GYG2,
RCC2, HES6, ARHGAP28, APBB2, HECW2, RNASEH2A, BRD7, BLTP2, CYB5D2, CTTN, SLC6A11, BIVM, SYCP2, ILF3, DNM1L, C9orf72, RNF20, RBFOX2, NAV1, ZNF324B, CDCA7L, KCNB2

Gene list: GSE115542_2_v_4_digoxin_human
icb 1078mb 18343 control s9 brain group 4 disease state medulloblastoma vs icb 1078mb 22234 digoxin bio s12 brain treat group 4 disease state medulloblastoma (RummaGEO, )
Study: GSE115542
Link: https://rummageo.com/term-search?q=GSE115542
